Set: CPC015 A549 24H-lobendazole-10.0
Species: Homo sapiens
Database: Enrichr library LINCS L1000 Chem Pert
Set type: genes differentially expressed after treatment with a drug or compound
Resource: https://clue.io/

Up-regulated or higher (85):
- BICD2 (BICD cargo adaptor 2)
- B3GNT1
- MTERF3 (mitochondrial transcription termination factor 3)
- NHLRC2 (NHL repeat containing 2)
- EML4 (EMAP like 4)
- BMP7 (bone morphogenetic protein 7)
- CYP2R1 (cytochrome P450 family 2 subfamily R member 1)
- LDLR (low density lipoprotein receptor)
- HESX1 (HESX homeobox 1)
- PTPRA (protein tyrosine phosphatase receptor type A)
- ISL1 (ISL LIM homeobox 1)
- GDI2 (GDP dissociation inhibitor 2)
- BCL11A (BCL11 transcription factor A)
- RHOV (ras homolog family member V)
- HNRNPF (heterogeneous nuclear ribonucleoprotein F)
- H4C4 (H4 clustered histone 4)
- FOXG1 (forkhead box G1)
- CACYBP (calcyclin binding protein)
- TG (thyroglobulin)
- CAD (carbamoyl-phosphate synthetase 2, aspartate transcarbamylase, and dihydroorotase)
- HNF4A (hepatocyte nuclear factor 4 alpha)
- DDX31 (DEAD-box helicase 31)
- TNF (tumor necrosis factor)
- PPP1R7 (protein phosphatase 1 regulatory subunit 7)
- HDC (histidine decarboxylase)
- ZNF287 (zinc finger protein 287)
- NTRK2 (neurotrophic receptor tyrosine kinase 2)
- EGF (epidermal growth factor)
- EIF3G (eukaryotic translation initiation factor 3 subunit G)
- KRT10 (keratin 10)
- AGAP2 (ArfGAP with GTPase domain, ankyrin repeat and PH domain 2)
- OR2W1 (olfactory receptor family 2 subfamily W member 1)
- BMP2K (BMP2 inducible kinase)
- PMS2P3 (PMS1 homolog 2, mismatch repair system component pseudogene 3)
- DPT (dermatopontin)
- OR7C1 (olfactory receptor family 7 subfamily C member 1)
- HNRNPDL (heterogeneous nuclear ribonucleoprotein D like)
- G6PC2 (glucose-6-phosphatase catalytic subunit 2)
- BLOC1S1 (biogenesis of lysosomal organelles complex 1 subunit 1)
- QTGAL (queuosine-tRNA galactosyltransferase)
- CLCNKB (chloride voltage-gated channel Kb)
- ECHDC1 (ethylmalonyl-CoA decarboxylase 1)
- MARCKS (myristoylated alanine rich protein kinase C substrate)
- ITM2B (integral membrane protein 2B)
- MST1R (macrophage stimulating 1 receptor)
- TSPYL4 (TSPY like 4)
- C6orf62 (chromosome 6 open reading frame 62)
- CD4 (CD4 molecule)
- GRM1 (glutamate metabotropic receptor 1)
- FMO2 (flavin containing dimethylaniline monoxygenase 2)
- IGFBP6 (insulin like growth factor binding protein 6)
- DYNC1LI2 (dynein cytoplasmic 1 light intermediate chain 2)
- GAA (alpha glucosidase)
- ATP2B2 (ATPase plasma membrane Ca2+ transporting 2)
- DR1 (down-regulator of transcription 1)
- OPLAH (5-oxoprolinase, ATP-hydrolysing)
- DDX60 (DExD/H-box helicase 60)
- ABCA4 (ATP binding cassette subfamily A member 4)
- PLP2 (proteolipid protein 2)
- FEZ2 (fasciculation and elongation protein zeta 2)
- TMED10 (transmembrane p24 trafficking protein 10)
- DOCK9 (dedicator of cytokinesis 9)
- ATP2B3 (ATPase plasma membrane Ca2+ transporting 3)
- APOOL (apolipoprotein O like)
- RAB5A (RAB5A, member RAS oncogene family)
- SHTN1 (shootin 1)
- PACRG (parkin coregulated)
- DDX17 (DEAD-box helicase 17)
- PODNL1 (podocan like 1)
- MAP3K12 (mitogen-activated protein kinase kinase kinase 12)
- KPNA6 (karyopherin subunit alpha 6)
- LAX1 (lymphocyte transmembrane adaptor 1)
- GYG2 (glycogenin 2)
- CLCA2 (chloride channel accessory 2)
- NRTN (neurturin)
- FPGS (folylpolyglutamate synthase)
- CCN2 (cellular communication network factor 2)
- CUL3 (cullin 3)
- CHML (CHM like Rab escort protein)
- AKR7A2 (aldo-keto reductase family 7 member A2)
- HSPA13 (heat shock protein family A (Hsp70) member 13)
- BLNK (B cell linker)
- BNIP3L (BCL2 interacting protein 3 like)
- AFF1 (ALF transcription elongation factor 1)
- BAZ2A (bromodomain adjacent to zinc finger domain 2A)

Down-regulated or lower (67):
ABCC5, ABCG1, AGPAT1, AK2, AKAP9, ALDH1A3, ANKRA2, ARMC6, ARPC2, ATP2B1, BATF, BLMH, BNIP3, C2CD2L, CACYBP, CAPN1, CAPN9, CASP2, CBFA2T2, CDC42EP4, CDKN2A, CHRNA5, CLTB, CNPPD1, COL4A3,
COMMD8, CPA2, CTSZ, DAXX, DCAF6, DRAP1, DSG2, DSP, EIF2B3, ELK4, EPRS1, F10, FASTKD5, FZD7, GRIN1, GRK6, HBB, IDS, IGFBP3, IGHM, IL12A, INPP1, ITGB2, KRT6A, MLN,
NAXD, NOP14-AS1, NOX1, NRXN2, PGRMC1, PIN1, PRAF2, PYGL, RAP1GAP, RB1, SKIC2, STMN1, TBC1D1, TMEM109, TOR1A, UBE2J1, WASHC3
